Organism: Homo sapiens
Source: Harmonizome dataset Carcinogenome Chemical Perturbation Carcinogenicity Signatures
Set type: small molecule perturbation
Association: gene-small molecule perturbation associations by differential expression of gene following small molecule perturbation
Measurement: gene expression by L1000 assay

Increased expression (23):
- NOTCH1 (notch receptor 1)
- CASP2 (caspase 2)
- ACAA1 (acetyl-CoA acyltransferase 1)
- NCK2 (NCK adaptor protein 2)
- EPN2 (epsin 2)
- HAT1 (histone acetyltransferase 1)
- SYNGAP1 (synaptic Ras GTPase activating protein 1)
- AGR2 (anterior gradient 2, protein disulphide isomerase family member)
- PRR7 (proline rich 7, synaptic)
- SLC12A9 (solute carrier family 12 member 9)
- MDM4 (MDM4 regulator of p53)
- MTA2 (metastasis associated 1 family member 2)
- RBBP5 (RB binding protein 5, histone lysine methyltransferase complex subunit)
- PACSIN3 (protein kinase C and casein kinase substrate in neurons 3)
- ALG3 (ALG3 alpha-1,3- mannosyltransferase)
- IKBKE (inhibitor of nuclear factor kappa B kinase subunit epsilon)
- HNRNPH1 (heterogeneous nuclear ribonucleoprotein H1)
- TSKU (tsukushi, small leucine rich proteoglycan)
- SMARCD2 (SWI/SNF related BAF chromatin remodeling complex subunit D2)
- SLC75A1 (solute carrier family 75 member 1)
- XPO6 (exportin 6)
- EIF4EBP1 (eukaryotic translation initiation factor 4E binding protein 1)
- NELFA (negative elongation factor complex member A)

Decreased expression (45):
- MSMO1 (methylsterol monooxygenase 1)
- PARP2 (poly(ADP-ribose) polymerase 2)
- YME1L1 (YME1 like 1 ATPase)
- TIMP1 (TIMP metallopeptidase inhibitor 1)
- PPP2R5E (protein phosphatase 2 regulatory subunit B'epsilon)
- GADD45B (growth arrest and DNA damage inducible beta)
- GTPBP8 (GTP binding protein 8)
- PGAM4 (phosphoglycerate mutase family member 4)
- ALDOC (aldolase, fructose-bisphosphate C)
- HMGCS1 (3-hydroxy-3-methylglutaryl-CoA synthase 1)
- ANXA2 (annexin A2)
- HMGCR (3-hydroxy-3-methylglutaryl-CoA reductase)
- BPHL (biphenyl hydrolase like)
- DNAJC15 (DnaJ heat shock protein family (Hsp40) member C15)
- INSIG1 (insulin induced gene 1)
- SH3D19 (SH3 domain containing 19)
- SOAT2 (sterol O-acyltransferase 2)
- ASCC1 (activating signal cointegrator 1 complex subunit 1)
- ECH1 (enoyl-CoA hydratase 1)
- MSRB2 (methionine sulfoxide reductase B2)
- PFDN1 (prefoldin subunit 1)
- TARBP1 (tRNA guanosine 2 -O-methyltransferase TARBP1)
- OSGEP (O-sialoglycoprotein endopeptidase)
- ZNF248 (zinc finger protein 248)
- NDST4 (N-deacetylase and N-sulfotransferase 4)
- MINDY3 (MINDY lysine 48 deubiquitinase 3)
- ID4 (inhibitor of DNA binding 4)
- THNSL1 (threonine synthase like 1)
- MTPAP (mitochondrial poly(A) polymerase)
- ENO2 (enolase 2)
- RAB33A (RAB33A, member RAS oncogene family)
- GOLT1B (golgi transport 1B)
- DAD1 (defender against cell death 1)
- CDK7 (cyclin dependent kinase 7)
- ACLY (ATP citrate lyase)
- SLC2A6 (solute carrier family 2 member 6)
- GLO1 (glyoxalase I)
- PELO (pelota mRNA surveillance and ribosome rescue factor)
- NXF3 (nuclear RNA export factor 3)
- DAAM1 (dishevelled associated activator of morphogenesis 1)
- TMEM242 (transmembrane protein 242)
- ERG28 (ergosterol biosynthesis 28 homolog)
- ARID3B (AT-rich interaction domain 3B)
- ITGB2 (integrin subunit beta 2)
- THBS4 (thrombospondin 4)

Gene set: CRCGN016_MCF10A.WT.HP_24H:I01
methoxychlor 100.97 um perturbation at 24 h in MCF10A.WT.HP (Carcinogenome)
